Gene list: Locuses With Decreased DNA Methylation In Limbic Lobe Region Of AD Vs Control GSE72778
Species: Mus musculus
Database: Enrichr library HDSigDB Mouse 2021
Study: GSE72778
Set type: gene signatures collected for Huntington's disease research
Resource: https://www.hdinhd.org/

Genes (606):
Chrm2, Arhgap18, Sfrp1, Bet1, Oat, Il17ra, Ahcyl2, Spop, Zfyve21, Hpcal1, Axin2, Hadhb, Lrrc31, Mtrf1, Arhgap12, Taco1, Mbnl1, Hk1, Spidr, Ubr5, Slc39a1, Glrx5, Rarg, Rubcn, Cimip2c,
Mr1, Dkkl1, Phtf1, Mast4, Tram2, Ly6e, Pfn2, Sgk1, H2bc14, Tgif1, Coro1c, Il7, Tead2, H2bc12, Opcml, Map3k14, Snap23, Qrich1, Trnt1, Zbtb8os, Trim52, Ophn1, Rnd3, Tgfb3, Ecd,
Dusp19, Atg16l1, Ebf2, Igf1r, Setd5, Armc9, Nr2c2, Hnrnpul1, Mbd2, Med31, Ubtd2, Uqcrc2, Rsl1d1, Scn4b, Snhg10, H2bc15, Pou6f2, Tmem217, Atad5, Hyal4, Trim13, Tmem108, Hnrnpd, Map3k1, Hells,
Sema5b, Snhg5, Ubl3, Fbxo38, Trim37, Polg2, Rtn4, Pcdhga2, Mettl15, Tsc22d1, Slc17a6, Bpgm, Creb5, Exoc4, Lmna, Coq3, Fat1, Maf, Med12l, Ptdss1, Hif3a, Htr2a, Slc25a30, Tlr3, Slc12a8,
Gstm2, Hdac7, Adamts12, Ctnna2, Cadps, Hsp90b1, Cmtm7, Tmem135, Mcl1, Macf1, Prox2, Cnot11, Glrx, Sod3, Tmed10, Pcdhgb1, Card11, Lrrn1, Galk2, Proser1, Spata7, H2az2, Rab33b, Siae, Fgf12,
Cwf19l1, Nr2f2, Plpbp, Elovl5, Nr2f1, Mapre2, Ube2g1, Brca1, Mrps18a, Hmmr, Dst, Abhd2, Zbtb24, Mtarc2, Dnah11, Alkbh8, Tent5a, Npffr1, Btbd19, Pcdhga3, Creb3l4, P4ha1, Adgrv1, Vps26c, Wdr11,
Ccdc9, Dazap2, Dpy19l1, Nfia, Lrrtm3, Ntm, Atn1, Hmga2, Pcdhga1, Col19a1, Gmnn, Cdh13, Grik4, Tspan4, Ppm1d, Cfl2, Anxa4, Polr1a, Ntrk3, Ager, Aldh18a1, Ubr4, Kcnq1, Smarcd1, AW551984,
Pxdc1, H2bc6, Taf1, Ctxn2, Map1b, Fgl2, Spata17, Pcdhga4, Iftap, Tagap, Mllt10, Tmem161a, Snx7, Coxfa4, Fndc3a, Mir155hg, Metap2, Mkln1, Polr2l, Arhgap22, Med18, Pilrb2, Plcxd2, Pdlim3, Lrch1,
Nxn, Apeh, Psmb9, Zfx, Hgf, Phactr1, Dab1, Usp18, Pcdh15, Rad51, Ufd1, Ncoa4, Nme1, Cideb, Tacc2, Cbln2, Dzip1, Coa4, Pno1, Lef1, Tap1, Ptgs1, Hps5, Arid5b, Cfap126,
Krr1, Bpnt1, Rps27a, Chfr, Camk2d, Arsb, Foxn2, Rad21, Cltc, Mapkap1, Arl5b, Chst9, Kcnab1, Mef2c, Cdh8, Runx2, Foxj1, Cers6, Snrpb, Vdac1, Vopp1, Dnmt3a, Alpl, Prr7, Agtrap,
Necab1, Tpst1, Arhgap5, Chd1, Ccdc93, Zic4, Krcc1, Tenm2, Kcnip1, Fam91a1, Shmt2, Fkbp11, Smarcc2, Tfap2b, Arhgap11a, Vti1a, Hspb1, Rnf150, Cfap69, Nup98, Ntf3, Adamtsl2, Sema3a, Hif1an, Ctps2,
Ints9, Slc3a2, Iqcb1, Svil, Ctnna3, Aopep, Etfrf1, Gnaq, Auh, Ednrb, Copz2, Pop1, Mybl2, Rbbp4, Sap130, Eaf2, Immp2l, Psmb1, Pan2, Arpp21, Canx, Cracr2b, Slc44a3, Rabgef1, Kdm5c,
Fam219a, Usp3, Egln1, Rbpms, Cpeb3, Cep112, Galr1, Rps4x, Klk10, Psmc4, Tmed2, Dlc1, Slc25a31, Serpine1, Ptpn3, Nfkbid, Ak2, Rab1b, Chrm3, Lemd3, Tap2, Rgs2, Gosr2, Cacnb2, Mpzl3,
Gpatch2, Pnisr, Psmd13, Polr3a, Unc5d, Rere, Ndnf, Pkm, Ankrd53, Lhfpl1, Pclaf, Xpo1, Mad1l1, Gnl1, Lypla2, Cpeb4, Adgrf3, Noa1, Ankrd28, Psmc2, Efhc2, Gpatch8, Dbf4, Slc9a4, Plekha2,
Cnot1, Rpl19, Map3k13, Ntrk2, Psmd5, Crb2, Has1, Atad2b, Myo1d, Scaf1, Ptges3, Smug1, Uggt2, Rpf1, Yipf6, Sptlc3, Pde1a, Pcnx2, Thsd4, Nrg3, Pcyt1b, Nptx2, Skp1, Uba1, Mastl,
Nploc4, Taf12, Kif11, Ccdc86, Fgf14, Ddx52, Urb1, Skap2, Gstm7, Ilrun, Reps1, Gpatch4, Cxxc5, Txndc5, Galnt5, Kti12, Alg14, Ppp1r16b, Pde4d, Ncor2, Rag2, Klhl3, Tead1, Tnfaip3, Ccdc152,
Xk, Rpl35a, Dock4, Plec, Rgmb, Dnai1, Veph1, Rida, Zhx3, Rasa3, Kdm1b, Mtf2, Fbxo11, Ankrd34a, Dusp4, Slc4a8, Huwe1, Dtwd2, Txnrd1, Lman2, Tbl2, Sox13, Fer, Antxr2, Spen,
Exo1, Cdkl1, Ubp1, Slc25a38, Tspyl1, Noc2l, Taok3, Traf3ip2, Iqcg, Tafa2, Tmem209, Idh3a, Rpp30, Synpo2l, Pnpla3, Ncapg2, Cflar, Zc3h4, Dhx9, Txndc12, Nat10, Hp1bp3, Polq, Ccdc146, Smg8,
Bco2, Cc2d2a, Ano6, Pde8b, Col1a2, Patz1, Rbms2, Efna5, Prdm16, Bub1b, Hdlbp, Stat2, Rbm6, Tbc1d22b, Dysf, Grin2b, Heph, Fhad1, Ythdc1, Pum2, Pak6, Hmbox1, Ero1a, Mov10, Fyttd1,
Six4, Mideas, Psma3, Hadha, Dnajb4, Arid2, Trrap, Ddx1, Ube2i, Zc3h14, Trip4, Mcmbp, Sin3a, Gtpbp1, Cachd1, Spag5, Hdac9, Scyl2, Rab2b, Ttc21b, Hk2, Lman2l, P3h1, Mthfd2, Unc13d,
Ank1, Thoc2l, Slco3a1, Kdm5d, Ccdc174, Dio2, Hspg2, Tmsb4x, Hapln2, Racgap1, Artn, Ano10, Tox4, Dock8, Mid1, Corin, Trim10, Gnmt, Sil1, Nudt13, Maml2, Rad51b, Cage1, Psmc1, Pcsk1,
Btbd3, Slc4a10, Spc25, Dnm3, Thada, Psen1, Rptor, Ltb4r2, Dock11, Mat2b, Gpr19, Tmc1, Rsad2, Pnma1, Aff1, Chordc1, Riiad1, Fermt2, Mark1, Yeats4, Asb7, Samd13, Abcc5, Slc38a11, Pitpnc1,
Frrs1, Pcdhgb2, Casp8, Crem, Kcnj6, Zhx2, Wfdc1, Dse, Ccdc110, Fxyd5, Pah, Rasgrp3, Loxl4, Mark2, Ifi44l, H2bc21, Dynlt4, Mtch2, Nab2, Clhc1, Dock5, Prps2, Nom1, Fgfr1, Zfand3,
Cnot12, Lamc1, Slc7a11, Tbc1d1, Klc2, Ift46, Eif1ax, Atrx, Wdr17, Nrxn1, Myof, Sod2, Zfp36l2, Eya3, Tll1, Ep400, Selenoi, Eif4g1, Odc1, Tg, Smim3, Nudcd2, Lmbr1, Riok1, Klf3,
Cyb5b, Pax8, Ehmt2, Usp37, Zfp91, Pou1f1
